Set: CPC006 HCC515 24H-ver155008-11.1
Species: Homo sapiens
Database: Enrichr library LINCS L1000 Chem Pert
Set type: genes differentially expressed after treatment with a drug or compound
Resource: https://clue.io/

Up-regulated or higher (23):
FOXM1, ACTL6B, TRIM13, DST, ACTL7A, CLEC4A, CREB3L1, PPFIBP1, TANK, WASHC3, ATG9A, GJD2, COPS7B, CBLL1, ITGA2, AMDHD2, HS2ST1, IGHM, DOCK6, NFATC4, IL6ST, CCHCR1, WIPF2

Down-regulated or lower (20):
AKR1B1, AURKA, BHLHE40, CA4, CACNA1I, CCDC30, CIAO3, CREBL2, DLEC1, EED, FGFR4, FOLH1, HDAC6, HLA-DRA, HNRNPAB, HTATSF1, IMPG1, MPZL1, RGS10, SH3BP5
